Organism: Homo sapiens
Source: Harmonizome dataset CM4AI KOLF21J CRISPRi Gene Perturbation Atlas
Set type: gene perturbation
Association: gene-gene perturbation associations by differential expression of gene A following perturbation of gene B
Measurement: gene expression by RNA-seq

Increased expression (285):
PRAM1, EDAR, CLDN14, SCEL, RGS8, ALX1, PCDHGA2, TBPL2, ZMYND15, ASPA, GCKR, HLA-DOB, MUC16, PLEKHD1, TGFB2, GPR83, MAGEL2, SLC35D3, OR2B6, CFAP73, MS4A12, NR4A3, IRF2-DT, SIX3, TNS1-AS1,
RGPD1, C11orf42, ADH1C, FAM167A, CARD18, MUSK, MS4A4E, TBX15, KNG1, PAX5, CPLX3, RASSF10, TMEM176A, NANOS2, MYBPC3, OR52A5, DSG3, PAX6, FETUB, PECAM1, TNNI1, YY2, S100A7, MUC20, LBX2,
B3GNT3, MMP20, MMP28, TMC3, UBASH3A, ALDH8A1, CIMIP2B, RGPD4, ARSF, SLC9C2, UBE2U, NRROS, NCKAP1L, BSX, CACNG1, HCST, TDRD9, FSCN2, SPP2, RNASE9, CEMP1, ZC3H11C, YPEL4, ST6GALNAC2, ALX4,
RHCG, NEURL3, SAG, ASB9, BDKRB2, XKRX, SPATA22, IMPG1, UNC93A, ERVW-1, PRR20G, MAP3K4-AS1, LOC124906010, RHEX, AKAIN1, LHFPL7, LY6L, FLACC1, CCDC198, PLAAT4, H1-6, GATA2, GATA4, OLAH, MAG,
VSX2, TUBA3D, TMEM229B, TBX22, SYCP2, SIX1, TMPRSS11A, LY86, NKAPL, ANXA10, LRIT3, PARVG, CSAG1, TINAG, CNTFR, GSC, S100P, EXOC3L1, KLRF1, KLRF2, RNF113B, TFEC, LRRD1, DHRS9, APLNR,
SERPINA9, PAGE4, CD244, HUS1B, ALDH3B2, MAB21L2, DRD4, BAHCC1, AGXT2, P2RY13, CPA2, SLC11A1, TRADD, RGS19, NLRC4, ZBP1, CST1, GPR12, DQX1, BTNL3, ANKRD60, ANKRD63, SLC52A1, IFITM5, CCL17,
LYL1, HLA-G, SERPINB5, CASQ1, TM4SF19, CNR2, PLA2G5, DRC1, ZNF835, ZNF831, GOLGA8K, ART4, NAT2, HMGB4, RGCC, P2RX1, FBXO47, CHRNA1, OCM, AMN, MORN5, TPTE2, PRSS33, SOSTDC1, GOLGA8R,
SMYD1, VTCN1, CD33, CYP3A43, GPD1, SDSL, ZPLD1, FUT3, TOPAZ1, DNAJC22, NUTM2D, MAEL, ABCA10, MAGEA12, MSANTD1, LAMP5, IL12A, CYP4Z1, SLC51B, CD22, ACOX2, KCNH1, C14orf93, GNG8, PXT1,
FXYD2, POM121L2, LYG2, CD38, NSUN4, PLOD1, DEXI, LMOD1, SPINK2, MYO1B, ELAVL1, CNEP1R1, RBPMS, SMTN, TESK2, P2RY11, ADPRM, RNF217, RBMS3, PGAM2, IZUMO1, DCUN1D5, TNFRSF10C, NACC1, IKBKE,
RYR3, ZKSCAN2, HRH1, CDK14, TMEM200C, HS6ST1, CD48, KISS1R, GUCY2D, C11orf96, PIERCE2, LTB4R, FBLN5, LDB3, TMEM200B, STAG3, ADAMTSL2, MAGEA4, RAB35, MED1, SLAIN2, ANK3, ZKSCAN5, PRKCI, POMT1,
MPRIP, FGF12, EIF2S2, CHMP4B, ADCY1, AEBP2, ODAD2, CIP2A, ATL1, ZNG1A, TANGO6, MRPL36, HEBP2, KBTBD12, FAM131A, ALG1, HNRNPLL, GPC6, PPP6C, NRIP3, PCCB, CLCC1, RNF10, GNMT, PNPLA6,
CLDN20, MDM2, BCL10, ANKMY2, PAM, SRSF11, MASP1, NEGR1, MAGEE1, FDX2

Decreased expression (138):
- MST1 (macrophage stimulating 1)
- UPK3B (uroplakin 3B)
- ADH4 (alcohol dehydrogenase 4 (class II), pi polypeptide)
- TMEM132D (transmembrane protein 132D)
- CBX4 (chromobox 4)
- RNF112 (ring finger protein 112)
- AP4B1 (adaptor related protein complex 4 subunit beta 1)
- GAGE10 (G antigen 10)
- LCNL1 (lipocalin like 1)
- PODNL1 (podocan like 1)
- FAM43B (family with sequence similarity 43 member B)
- SLC22A14 (solute carrier family 22 member 14)
- GTSF1 (gametocyte specific factor 1)
- SGPP2 (sphingosine-1-phosphate phosphatase 2)
- MYL7 (myosin light chain 7)
- SFN (stratifin)
- SLC22A6 (solute carrier family 22 member 6)
- SLC10A4 (solute carrier family 10 member 4)
- B3GNT9 (UDP-GlcNAc:betaGal beta-1,3-N-acetylglucosaminyltransferase 9)
- PSD4 (pleckstrin and Sec7 domain containing 4)
- TMEM215 (transmembrane protein 215)
- SLC23A1 (solute carrier family 23 member 1)
- RPL35A (ribosomal protein L35a)
- METTL24 (methyltransferase like 24)
- CD86 (CD86 molecule)
- VSTM2B (V-set and transmembrane domain containing 2B)
- MT1M (metallothionein 1M)
- ASIC4 (acid sensing ion channel subunit family member 4)
- CABCOCO1 (ciliary associated calcium binding coiled-coil 1)
- LOC124903233 (uncharacterized LOC124903233)
- ACP7 (acid phosphatase 7, tartrate resistant (putative))
- WNT7B (Wnt family member 7B)
- CCNA1 (cyclin A1)
- FIBIN (fin bud initiation factor homolog)
- TADA3 (transcriptional adaptor 3)
- RRH (retinal pigment epithelium-derived rhodopsin homolog)
- GOLGA6L7 (golgin A6 family like 7)
- H3-5 (H3.5 histone)
- ODAD1 (outer dynein arm docking complex subunit 1)
- TENT5C (terminal nucleotidyltransferase 5C)
- SDS (serine dehydratase)
- SEL1L2 (SEL1L2 adaptor subunit of SYVN1 ubiquitin ligase)
- APBB1IP (amyloid beta precursor protein binding family B member 1 interacting protein)
- RAD51AP1 (RAD51 associated protein 1)
- SCFD1 (sec1 family domain containing 1)
- EHD2 (EH domain containing 2)
- TMEM154 (transmembrane protein 154)
- CDC25A (cell division cycle 25A)
- DGKZ (diacylglycerol kinase zeta)
- EPB41L4B (erythrocyte membrane protein band 4.1 like 4B)
- MCCC1 (methylcrotonyl-CoA carboxylase subunit 1)
- CLDN11 (claudin 11)
- ANKH (ANKH inorganic pyrophosphate transport regulator)
- SLC16A1 (solute carrier family 16 member 1)
- KLHL12 (kelch like family member 12)
- RBPJL (recombination signal binding protein for immunoglobulin kappa J region like)
- TSPAN7 (tetraspanin 7)
- EZH1 (enhancer of zeste 1 polycomb repressive complex 2 subunit)
- TIMM21 (translocase of inner mitochondrial membrane 21)
- RAB20 (RAB20, member RAS oncogene family)
- ZNF623 (zinc finger protein 623)
- SDK1 (sidekick cell adhesion molecule 1)
- SPOPL (speckle type BTB/POZ protein like)
- LY6G5B (lymphocyte antigen 6 family member G5B)
- GEM (GTP binding protein overexpressed in skeletal muscle)
- OR3A2 (olfactory receptor family 3 subfamily A member 2)
- GRID1 (glutamate ionotropic receptor delta type subunit 1)
- DNAJA4 (DnaJ heat shock protein family (Hsp40) member A4)
- IPCEF1 (interaction protein for cytohesin exchange factors 1)
- VSIG1 (V-set and immunoglobulin domain containing 1)
- TTYH2 (tweety family member 2)
- S1PR3 (sphingosine-1-phosphate receptor 3)
- FAM186B (family with sequence similarity 186 member B)
- TGM2 (transglutaminase 2)
- GLRA1 (glycine receptor alpha 1)
- ELN (elastin)
- MTRR (5-methyltetrahydrofolate-homocysteine methyltransferase reductase)
- ARRDC4 (arrestin domain containing 4)
- DCTN3 (dynactin subunit 3)
- PSMB2 (proteasome 20S subunit beta 2)
- DNAH14 (dynein axonemal heavy chain 14)
- UTP6 (UTP6 small subunit processome component)
- XKR6 (XK related 6)
- ISY1 (ISY1 spliceosome associated protein)
- PTAR1 (protein prenyltransferase alpha subunit repeat containing 1)
- SCIMP (SLP adaptor and CSK interacting membrane protein)
- COPG1 (coat protein complex I subunit gamma 1)
- NBPF26 (NBPF member 26)
- PCDHGA11 (protocadherin gamma subfamily A, 11)
- SPTB (spectrin beta, erythrocytic)
- COL5A3 (collagen type V alpha 3 chain)
- SLC4A8 (solute carrier family 4 member 8)
- MLPH (melanophilin)
- KCNMB4 (potassium calcium-activated channel subfamily M regulatory beta subunit 4)
- RCOR1 (REST corepressor 1)
- LAMTOR5 (late endosomal/lysosomal adaptor, MAPK and MTOR activator 5)
- DSC3 (desmocollin 3)
- ATP6V1E2 (ATPase H+ transporting V1 subunit E2)
- RGS17 (regulator of G protein signaling 17)
- RDX (radixin)
- PIH1D1 (PIH1 domain containing 1)
- B3GALT6 (beta-1,3-galactosyltransferase 6)
- DCP2 (decapping mRNA 2)
- PRPF4 (pre-mRNA splicing tri-snRNP complex factor PRPF4)
- ZNF692 (zinc finger protein 692)
- CNN3 (calponin 3)
- PGAP4 (post-GPI attachment to proteins GalNAc transferase 4)
- LIN37 (lin-37 DREAM MuvB core complex component)
- POU2F1 (POU class 2 homeobox 1)
- ZNF470 (zinc finger protein 470)
- CBFB (core-binding factor subunit beta)
- PAPOLA (poly(A) polymerase alpha)
- BRF1 (BRF1 general transcription factor IIIB subunit)
- USP40 (ubiquitin specific peptidase 40)
- DEAF1 (DEAF1 transcription factor)
- SKA3 (spindle and kinetochore associated complex subunit 3)
- SLC44A5 (solute carrier family 44 member 5)
- ATP6V0A2 (ATPase H+ transporting V0 subunit a2)
- HLA-DRA (major histocompatibility complex, class II, DR alpha)
- RAB11FIP3 (RAB11 family interacting protein 3)
- SPATA33 (spermatogenesis associated 33)
- PDZD2 (PDZ domain containing 2)
- NOP16 (NOP16 nucleolar protein)
- SUN2 (Sad1 and UNC84 domain containing 2)
- ZC3HAV1L (ZC3HAV1 like)
- ZKSCAN8 (zinc finger with KRAB and SCAN domains 8)
- NPHP1 (nephrocystin 1)
- UBE4B (ubiquitination factor E4B)
- TXN2 (thioredoxin 2)
- PRELID3A (PRELI domain containing 3A)
- TRDMT1 (tRNA aspartic acid methyltransferase 1)
- MMP11 (matrix metallopeptidase 11)
- ARHGEF5 (Rho guanine nucleotide exchange factor 5)
- IRX2 (iroquois homeobox 2)
- RCN3 (reticulocalbin 3)
- TIMP4 (TIMP metallopeptidase inhibitor 4)
- PSMD5 (proteasome 26S subunit, non-ATPase 5)
- KRTCAP3 (keratinocyte associated protein 3)

Set: CABLES2
Cdk5 and Abl enzyme substrate 2.  (NCBI Entrez Gene Database, 81928)
